# TMEM65

Organism: Homo sapiens
Source: CM4AI KOLF21J CRISPRi Gene Perturbation Atlas, Harmonizome

Up-regulated genes (286):
FADS6, MUC20, KIFC2, ASAP3, PRSS27, CTXND1, SF3B2, ZNG1F, TCP11, TEX101, KLF4, PRDM6, TUBA8, ZNF705D, CSNK2A2IP, IL40, MAP10, MAGEC3, CHRNB4, LDLRAD2, MAGED4, IMPG1, ABLIM1, CASR, RAB13,
OAZ3, ALPK2, GRAMD2B, KCNH4, SNX21, DARS2, KAZALD1, AOC3, GPR108, UBXN10, ZSCAN16, CDYL, DDX43, FAM177B, MARK3, PAG1, NXNL1, PKLR, CBX8, SCGB1A1, LYSMD1, SHROOM2, RBKS, SYTL5, DUS1L,
KLK11, PPBP, REEP3, C16orf86, MANSC4, SRL, SPATA31H1, CFAP74, LIF, C11orf96, RIOX1, ZNF774, ZNF91, GSTM4, RGS22, LMX1A, TSPAN8, KCNJ1, FNDC3B, CRX, WFDC13, AGBL3, ABCA13, FOSB, SPOCK2,
SYCE3, TRPM5, SIAH3, ENTPD1, UBE2E2, OR52N5, NLRP10, SEC14L4, CD226, RASGRF1, KLHL13, CAPN1, RERGL, PKP1, SYCP2, NAA15, PIK3C2B, SLC22A8, TMEM190, SLC5A4, FAM9C, KCNE1, TNFSF15, GJB4, ADH1A,
FBXO39, GSTM2, SPEF1, STAB2, GLRX3, PITPNM3, ARHGAP15, C2orf80, GLUD2, NKPD1, MLC1, CACNG2, SERPINC1, ADM5, C20orf204, ASB5, APOA1, CYP3A5, MKRN3, BRDT, GOLGA8R, PTPRM, FAM181B, LRRC3C, CLCF1,
PCDHGB2, ATG5, ARID1B, RALGDS, PPDPFL, ANO8, PLCD4, MPI, THEM6, KCNAB1, ABCC11, RPS6KA5, CNGB1, FARP1, FMO1, TDRD1, CNIH1, DUSP15, TMEM191C, GDPD3, DNASE2B, OR4D1, RBM15, PRICKLE4, CPLX1,
MATCAP2, KCNJ9, CGB7, P2RX2, SSPN, FABP4, INPP4B, PLA2G10, TMEM150B, GPAT3, KLF9, ADAM29, MAMSTR, IDH3G, HMCN1, BBS5, BCL2L10, FAM90A26, RAB9B, ELAVL3, ABO, OR2H2, KRT222, DHCR24, HSPA4L,
TEKT5, COL9A1, ART4, NOX3, UTP4, PCDHGA8, OR2B6, GRPEL2, XKRX, FBXO17, PCDHB15, GABRR1, UAP1L1, MRGPRX3, POM121L2, NCR3, RSPH10B, ZZEF1, HHEX, OTOP2, ANPEP, FAM81A, SLC5A8, ERFL, SYT5,
IFI16, HLA-DMB, TG, CACNA1F, PGM5, GFRA1, RNF182, B9D2, TMPRSS13, ELMOD1, CACNG4, APOB, MAN2A1, HMGXB3, FCAR, PKN2, C1QTNF1, EHBP1L1, RAMP3, CFAP119, KLHL1, LMOD3, FGF20, DLK1, FGF8,
RHCE, C1QL3, NUBPL, GBP6, C17orf78, TCP11L2, EPHA1, PPM1D, ST6GALNAC2, TRIM73, OLFML2B, SPATA31G1, ZSCAN5A, FGR, FGFR3, ZNF621, HTR1D, MYL5, TMEM253, LMOD2, SEPTIN14, VWF, SIM1, CTSS, PLA2G4D,
LOC107986837, FAM90A24, P2RY8, CCN3, PTAR1, SPTBN5, SLC46A3, XPO7, PTPRQ, NAPSA, SYNE3, STAC2, SVOP, GLOD5, CSF1, MARK2, SMIM17, RGS11, KIF12, LSMEM1, RNF217, SELENOI, B4GALNT1, INSL6, HGD,
CRYGB, IFIT2, BARX2, CAPS, GABRA4, HBG2, IRGM, LEF1, ELAPOR1, NPIPA9, SP6
